Organism: Homo sapiens
Source: Enrichr library LINCS L1000 Chem Pert Consensus Sigs
Set type: genes differentially expressed after treatment with a drug or compound
Resource: https://maayanlab.cloud/sigcom-lincs/#/Download

Up-regulated or higher (247):
GABRE, IGFBP1, PWP1, ATP8B1, DMAC2L, GPA33, GPX2, MYBL1, SRPX, CYTL1, PPIF, CDC42, PIP, DUSP6, SLC16A2, KLRK1, ZNF217, TAOK1, LTBP1, KLF6, FBXL12, CXCL14, ADGRG2, ADIPOQ, ZNF160,
SELENOP, G0S2, KRT19, RIN2, PPARG, VCL, SPRED2, MXRA8, SOX11, RPP40, JCHAIN, LPL, CDKN1B, NANOG, UBE2E3, CAV1, COL14A1, PIM2, EPHA2, MGLL, TMPRSS4, SLC25A15, PLGRKT, YWHAZ, TRIM29,
EGR3, NELL2, CCDC69, COL6A1, CLDN3, CRABP2, IGFBP5, CEACAM5, HOXB6, S100A2, JUN, SRPX2, CYP3A5, MATN2, MCAM, GSPT2, IFI27, NREP, MX1, HMGCS2, ENPP1, MFAP4, RREB1, PEG3, SPARC,
SDC4, FABP5, EPB41L4B, EZR, HMGA2, PDCD4, PCK1, WSB1, MRPS16, COL6A3, RBM3, PDGFA, CYP4B1, IRS1, FN1, ZNF706, LOXL2, KRT1, TUBB2A, SFN, PPBP, MARCKS, COX7B, DUOX2, DHRS11,
BANK1, AUTS2, NPTX1, FGB, PIM1, IKZF1, OLFML3, ABCC3, XPO7, ITSN1, PUF60, CCND1, ELK3, CCN2, COL1A2, TOX3, THBS4, MAB21L2, CRMP1, TXNDC9, LBH, NPY1R, SPINK5, GDF15, DLG5,
C7, CH25H, SETBP1, ZNF91, LGALS4, ISLR, ZFP36L1, RASA1, PMEL, RPL10, PEG10, PAX5, L1TD1, FAT4, CD248, CCN1, ZNF423, KANK1, ARMCX2, ADIRF, FCGBP, POLR3G, JPT1, PLIN1, PCCB,
WFDC1, BCAR3, BTK, TGFBR3, SMAD3, SRSF6, VSNL1, CBR3, SLC20A1, SP110, YWHAB, IL11RA, MEAF6, CEACAM7, ADK, ATP10B, SCUBE2, HEPH, SDC1, CCND2, APOA2, FABP4, ASS1, WASHC4, FERMT1,
TGFBI, INHBB, CKB, NES, PSD3, INA, ARHGAP29, PRKAR2B, NUP93, TYRP1, THBS1, MEOX1, AQP3, HIGD1A, CHD9, CCL4, TM4SF1, AZGP1, MT1X, FOSL1, OPHN1, CYCS, CEACAM6, NDN, SEMA3A,
COL6A2, RTN1, CYP1A1, PXDN, ELN, KRT20, TGFB1I1, RGS17, MYLK, TNC, PTX3, KRT10, HBB, OXA1L, ARHGDIB, UCP2, TUBB6, GOLGA8A, SLC16A6, SCGB2A2, FABP1, LIN28A, KRT2, NFATC3, MX2,
MAF, TIAM1, ELF3, MRPL15, DLK1, P2RX5, PFN2, DPYSL3, OAS1, S100A11, SLC26A3, SRM, CYFIP2, CYP1A2, LSM5, LYPLA1, PHLDA1, A2M, PEX3, IFI44L, HAS2, INAVA

Down-regulated or lower (245):
ABHD4, ACSL1, ACSL3, ADAM28, ADAMTS1, ADD3, ADIPOR2, AFF1, AKR1C3, AKR7A2, ALDH1A1, ALDH3A2, ANKRD10, ANO3, ANXA1, AQP4, ARHGAP26, ARHGEF3, ARL8B, ASRGL1, ATP13A3, ATP2C1, ATP6V0E2, BAG3, BAMBI,
BASP1, BCAM, BECN1, BSCL2, BTBD3, CA2, CADM1, CCDC92, CCL18, CDC20, CDS1, CDS2, CEBPD, CHI3L1, CLCN3, CLU, COBL, COMT, CPB1, CPD, CSF3R, CST3, CXCL13, CXCL5, CXCL9,
CYBRD1, CYFIP1, CYP1B1, DAPK1, DGKZ, DIO2, DLX5, DNAJB1, DNAJB4, DNM1L, DNTT, DPP4, DRAM1, DUT, DYNC1I1, DYRK3, E2F2, EDN3, ELANE, EMX2, ENPP2, ENTPD6, EPHB6, EPHX1, ERBB4,
EYA2, FASTKD5, FGFR3, FHL1, FKBP14, FKBP1B, FKBP4, FOLR1, FOXM1, FOXO4, FSD1, FXR1, FXYD2, GABARAPL1, GABRP, GALNT12, GALNT3, GFPT1, GGT1, GLUL, GNAI1, GNPTAB, GPER1, GRB14, GRIA2,
GUCY1A1, HERPUD1, HEXB, HEY1, HMOX1, HPSE, HSD17B11, HSPA1A, HSPA2, HSPA6, HSPB1, HSPH1, IFI30, IFNGR1, IGFBP2, IRS2, KCNS3, KIAA0930, KLHDC3, LARP6, LGALS2, LMO4, LOX, LRP12, LTA4H,
LTF, MAOB, MAP2K5, MAP7, MBOAT7, MCOLN1, MCTP1, MED24, MELK, METRN, MFAP3L, MGAM, MICALL1, MKKS, MMP12, MMP7, MMP9, MN1, MPC2, MPO, MS4A6A, MSX1, MYL6B, MYO5A, MYO5C,
MYRF, NCF2, NDRG1, NFIL3, NHERF1, NOX4, NPC1, NPR3, NUCB1, NUDT9, NUPR1, NUSAP1, OPTN, P3H2, PAK1, PCDH9, PCNA, PCSK1, PGC, PGGHG, PIEZO1, PISD, PLA2G15, PLCB1, PLD3,
PLOD2, PMP22, PNKP, PPP1R15A, PRAME, PSAP, PTP4A1, QDPR, QKI, RAB13, RARRES1, RCAN1, RETREG1, RFC2, RMND5A, RNF6, RRAGD, RTN3, S100A8, SFRP1, SFRP4, SIRPA, SLC15A2, SLC17A3, SLC1A3,
SLC2A5, SLC31A1, SLC31A2, SLC33A1, SLC37A4, SLC39A8, SLC3A2, SLC47A1, SLC7A11, SLC7A7, SND1, SOD2, SORBS2, SPINT2, SREBF2, STAM, STK3, STX3, SULT1C2, TDRD7, TFEC, TFPI2, TMEM106C, TMEM158, TNFAIP3,
TNFAIP6, TNFSF10, TNFSF13, TPD52L1, TPSAB1, TPSB2, TREM1, TRIB3, TSC22D3, TSPAN13, TXNL4B, TYMP, UBE2S, UBE3B, VAPB, VGLL4, WIF1, YBX3, YME1L1, ZWINT

Gene set: AZD-7545
